Organism: Homo sapiens
Source: Enrichr library RummaGEO DrugPerturbations 2025
Set type: genes differentially expressed after treatment with a drug or compound
Resource: https://rummageo.com/

Up-regulated or higher (1101):
AAMP, AAR2, ABCF2, ABCF3, ACAA1, ACADVL, ACYP1, ADAM8, ADH5, ADI1, ADM, ADM5, ADRM1, AFG2B, AFMID, AGBL3, AGER, AGTR1, AHCY, AHSA1, AIRIM, AKAP17A, AKIP1, AKR7L, AKT1S1,
ALAS1, ALDH1B1, ALDH9A1, ALDOC, AMACR, AMH, AMPD2, ANAPC11, ANAPC15, ANAPC16, ANAPC2, ANAPC5, ANGPTL4, ANKRD10, ANKRD65, ANKRD9, ANKZF1, ANXA5, AOC2, AOC3, AP2M1, APMAP, APOE, APOL2, ARC,
AREG, ARHGAP45, ARID5A, ARL14EP, ARL16, ARL4D, ARL6IP1, ARL6IP4, ARLN, ARPC5L, ARR3, ARRDC1, ARRDC3, ASF1B, ASGR1, ASIC3, ASL, ASNS, ASRGL1, ASTE1, ATF3, ATF5, ATG101, ATG12, ATG4B,
ATMIN, ATP2A1, ATP5F1B, ATP5PD, ATP6AP1, ATP6V1D, ATP6V1G1, ATRIP, AURKAIP1, AVPI1, B2M, B3GAT3, B3GNT4, B4GALNT1, BAAT, BAG1, BAMBI, BANF1, BCAM, BCDIN3D, BCL11B, BCL2A1, BCL2L11, BCL2L2-PABPN1, BCL6,
BEX2, BLVRB, BMP1, BORCS7, BPGM, BRD2, BRICD5, BRK1, BSCL2, BTG1, BTG3, BUD23, BUD31, C11orf68, C12orf57, C14orf119, C1orf162, C1orf216, C1QBP, C20orf204, C2CD2L, C5orf22, C7orf33, C8orf76, C9orf78,
CA14, CACNB3, CALM1, CALM2, CALML4, CAMK2N1, CARD14, CASP3, CATSPERQ, CBX3, CBX4, CCAR2, CCDC17, CCDC200, CCDC59, CCDC62, CCDC78, CCDC92, CCND1, CCNE1, CCNE2, CCNJ, CCNL1, CCNL2, CCS,
CD151, CD59, CD63, CD81, CDC37, CDC37L1, CDCA5, CDH24, CDK11A, CDK2, CDK2AP1, CDKN1B, CDKN2B, CDPF1, CEACAM19, CEBPZ, CEL, CENPN, CENPQ, CENPX, CFAP20, CFAP53, CHAMP1, CHCHD7, CHGB,
CHMP1B, CHMP2A, CHMP5, CHTF8, CIBAR2, CIMAP1A, CISD2, CITED1, CITED2, CLBA1, CLCN1, CLCN2, CLDN15, CLEC11A, CLN5, CLTB, CNBP, CNPY2, COL7A1, COLEC11, COLEC12, COPS6, COQ6, CORT, COX19,
COX7A2, CPSF6, CRABP2, CREG1, CRLF1, CRTAC1, CRY2, CRYAB, CRYBA1, CRYGS, CSAG3, CSRNP1, CSRNP2, CSRP2, CST3, CTSK, CTSL, CTSZ, CTU2, CXXC1, CYB561A3, CYCS, CYTH2, DACT1, DAD1,
DBR1, DCAF4L1, DCTN3, DDAH2, DDB2, DDN, DDOST, DDX41, DDX5, DDX51, DHRS4, DHRS4L2, DHRS7, DHX38, DMAC1, DMPK, DMWD, DNAAF1, DNAJA1, DNAJA4, DNAJB11, DNAJB4, DNAJC2, DNAJC22, DNAJC4,
DNAJC9, DND1, DNPH1, DNTTIP2, DOCK6, DOHH, DOK3, DPEP1, DPEP2NB, DPF1, DSN1, DUT, DXO, DYNLT1, EBNA1BP2, ECH1, EEF1A1, EEF1B2, EEF1G, EFNB1, EGR1, EGR3, EI24, EIF1, EIF2B4,
EIF2D, EIF2S1, EIF3K, EIF4A1, EIF4A3, EIF4E2, EIF4EBP2, EIF4G2, EIF5, EIF5AL1, EIF6, ELMO3, ELP5, EMC10, EMC4, EMC7, EML3, ENC1, ENDOV, ENO3, EPHX1, EPOP, EPS8L2, ERFE, ERGIC3,
ERP29, ERVK3-1, ESAM, ETS2, ETV3, EXTL2, FAM111A, FAM111B, FAM193B, FAM219B, FAM229A, FAM24A, FAM32A, FAM53C, FAM90A1, FASTK, FASTKD3, FASTKD4, FASTKD5, FAU, FBRS, FBXW9, FCHSD1, FDPS, FEM1B,
FEM1C, FEN1, FGFR1OP2, FKBP1A, FKBP7, FLRT3, FMC1-LUC7L2, FNDC7, FOS, FOSB, FOXA3, FOXC1, FOXO4, FSCN3, FSTL3, FZD7, GABARAP, GABARAPL1, GABARAPL2, GABRE, GADD45A, GADD45B, GARIN4, GATAD1, GATC,
GBA2, GBX2, GCC1, GCNA, GDI1, GET3, GFUS, GGCT, GGCX, GGT7, GIGYF1, GLS2, GMNN, GNAS, GNL1, GNL2, GNMT, GNPDA2, GNRH1, GOLGA8A, GORASP1, GPBAR1, GPD1, GPER1, GPN2,
GPN3, GPR137, GPR150, GPR3, GRINA, GRPEL1, GRPEL2, GSDMB, GSTM3, GTF2A2, GTF2IRD2B, GTF3C6, GTPBP3, GUCA1B, GZF1, GZMM, H2AJ, H2AZ1, H2BC15, H2BC5, H2BC9, H2BW2, H3-3B, H3C13, H4C15,
HAGHL, HAS3, HAUS3, HBEGF, HCCS, HCFC1R1, HCRT, HELZ2, HES6, HEXD, HEXIM1, HHEX, HIGD2B, HINT1, HIRIP3, HLA-A, HLA-C, HLA-E, HMGB1, HMGCL, HNRNPH1, HOXA2, HOXA9, HOXC8, HSBP1,
HSD3B7, HSPA2, HYAL3, HYPK, ICMT, ID2, IDH3B, IDI1, IER2, IER5, IER5L, IFI27, IFI6, IFITM10, IFNA5, IFT20, IGIP, IL11, IL11RA, IL12A, IL15RA, IL17F, IL22, IL3RA, IL40,
ILF2, IMPDH1, IMPDH2, INAFM2, INPP1, INPPL1, IP6K2, IQCN, IRF1, IRF3, IRF7, IRGC, IRGQ, ISG15, ITGAE, ITGB5, ITIH2, ITM2C, JOSD1, JPT1, JUN, KAT2A, KBTBD8, KCNB1, KCNH3,
KCTD12, KCTD13, KDELR1, KIFC2, KLC3, KLF4, KLF5, KLF6, KLHL11, KLHL21, KRABD2, LAG3, LAMTOR2, LAPTM4A, LCAT, LDB2, LDHB, LDLRAD4, LEAP2, LGALSL, LGMN, LHX1, LIG4, LLPH, LMNTD2,
LOC100533997, LOC102724023, LOC102724428, LONP1, LPAR2, LRATD2, LRIT3, LRRC14, LRRC43, LRRC51, LRRC66, LRRN4, LRTM3, LSM11, LSM7, LSMEM1, LTAP1, LTB4R, LY6E, LY6G5B, LY6G5C, LZTS2, M6PR, MAFB, MAFF,
MAFG, MAFK, MAGEA12, MAGEA3, MANBAL, MAP1LC3B, MAP3K7CL, MAPK8IP2, MARCKSL1, MASP2, MBD4, MCM7, MED18, MED19, MEIOC, METTL17, METTL3, MEX3B, MEX3C, MFGE8, MGAT4B, MGME1, MICALL2, MICOS10, MIF4GD,
MIMS2, MMD, MMP10, MMP11, MMP24, MMP3, MOGAT1, MON1B, MORF4L2, MPC1L, MRM2, MRNIP, MROH6, MRPL21, MRPL24, MRPL32, MRPL40, MRPL41, MRPL44, MRPL49, MRPL51, MRPS11, MRPS33, MRTO4, MSL1,
MTA2, MTCH1, MTERF2, MTG2, MTHFD2, MTRF1L, MTX1, MTX3, MXD1, MYD88, MYDGF, MYL12A, MYL6, MYLIP, NAA30, NAALAD2, NAB2, NATD1, NCAPH2, NCBP2, NCBP2AS2, NCDN, NDRG1, NDUFA12, NDUFA13,
NDUFA9, NDUFAF4, NDUFV1, NEDD8, NEFL, NEIL1, NEURL4, NFKB2, NFKBIB, NFKBIZ, NGRN, NKAIN3, NKAPL, NLGN3, NLRP9, NLRX1, NME1, NME2, NME4, NOAZFP, NOC2L, NOLC1, NOP2, NOP56, NPC2,
NPPC, NPTXR, NR4A2, NRBP1, NSFL1C, NSMCE3, NSMF, NSUN5, NT5DC2, NUB1, NUDT17, NUTM2B, NXF1, NXPH4, OAT, OGFRL1, OPN3, ORC6, OSER1, OSGIN1, OSGIN2, OSR2, OTUD3, OVGP1, OVOL1,
PA2G4, PAF1, PAICS, PAM16, PANX2, PAQR6, PARD6G, PARP10, PAXBP1, PCYOX1L, PDAP1, PDXP, PEA15, PEG10, PELI1, PERP, PES1, PEX5, PFDN2, PGAM4, PHB1, PHF1, PHF10, PHKG1, PHKG2,
PHLDA1, PHYH, PIDD1, PIERCE1, PIGV, PIH1D1, PIM2, PIP5KL1, PJA1, PLEK2, PLEKHF2, PLEKHO2, PLIN2, PLPP5, PLRG1, PLXNA3, PMAIP1, PMPCA, PNKD, PNPLA2, POLE4, POLR1D, POLR1F, POLR2A, POLR2C,
POLR2F, POLR2H, PPAN-P2RY11, PPDPF, PPIB, PPIF, PPP1R15A, PPP1R15B, PPP2CB, PPP4C, PPT1, PPY, PRDX5, PRMT1, PRMT5, PROCA1, PRPF39, PRSS53, PSMA2, PSMA6, PSMA7, PSMB4, PSMC3, PSMC3IP, PSMC4,
PSMC5, PSMD4, PSMD7, PSME1, PSME2, PSPN, PSTK, PTGR1, PTMS, PTRH2, PTTG1IP, PUS1, PUS3, PYGM, QPCTL, QTRT1, RAB32, RAB39B, RAB6B, RABL2A, RABL2B, RAD9A, RASL11A, RASSF1, RBBP6,
RBM22, RBM4, RBM43, RBM48, RBM8A, RCN1, RDH10, RER1, RETSAT, RFLNB, RFPL4A, RGS16, RGS2, RHBDD2, RHBDL1, RHOB, RIDA, RIOK2, RMDN3, RNASEH2A, RNF103, RNF138, RNF141, RNF39, RNF7,
RPL11, RPL14, RPL17-C18orf32, RPL22, RPL23A, RPL5, RPL6, RPLP0, RPLP1, RPS11, RPS18, RPS19, RPS26, RPS27A, RPS27L, RPS3A, RPS6KL1, RPSA, RPUSD2, RRM2, RRP8, RSRP1, RTL10, RTL5, RUSC1,
RXYLT1, S100A13, S1PR1, SAP18, SART1, SBDS, SC5D, SCML1, SCNN1D, SCO1, SDC4, SDCBP, SDHAF4, SEC14L2, SEC14L3, SEC61G, SEC62, SELENOF, SELENOK, SELENOS, SELENOW, SELPLG, SEMA4G, SERINC1, SERPINE2,
SERPINF2, SERTAD1, SERTAD4, SETD6, SETMAR, SHISA2, SHOX2, SIDT2, SIRT1, SIRT2, SIRT7, SLC10A3, SLC17A9, SLC1A3, SLC25A21, SLC25A25, SLC25A28, SLC25A3, SLC25A34, SLC26A3, SLC2A3, SLC30A1, SLC35A2, SLC35A4, SLC35B2,
SLC38A1, SLC39A1, SLC39A6, SLC39A7, SLC3A2, SLC6A8, SLC7A8, SLFN5, SLU7, SMG8, SNAI1, SNAPC5, SNF8, SNRNP48, SNRPD2, SNX32, SOWAHC, SOX15, SOX4, SP7, SPAG7, SPARC, SPINDOC, SPMIP1, SPPL2B,
SQSTM1, SRP14, SRPRB, SRRT, SRSF5, SRSF6, SRXN1, SSB, STC1, STC2, STMN1, STOM, STOML2, STX10, STXBP2, SULT1A2, SUPT4H1, SURF1, TACR1, TAF13, TAF1C, TAGLN3, TAOK2, TAPBPL, TAS1R3,
TAX1BP3, TBCB, TBCC, TCEAL9, TCF7L1, TCIRG1, TCP1, TELO2, TENT5A, TENT5C, TEPSIN, TERF2IP, TFAM, TFAP2A, TGFB3, THAP10, THAP2, THAP3, THEM5, THOC6, THY1, TICAM1, TIGD3, TIMCC, TIMM17A,
TIMM17B, TIMM44, TLCD2, TLCD3A, TM2D2, TM4SF1, TMBIM6, TMED1, TMED2, TMED7-TICAM2, TMED9, TMEM129, TMEM139, TMEM161A, TMEM222, TMEM59, TMEM81, TMEM88, TMEM95, TMSB15B, TNF, TNFAIP1, TNFAIP8L2-SCNM1, TNFRSF10D, TNFRSF18,
TNFSF9, TNIP2, TOB1, TOMM7, TOR1B, TOR3A, TP53, TP53I3, TP53INP2, TPI1, TPM1, TPM2, TPRN, TRAPPC14, TRAPPC2L, TRAPPC3, TREX2, TRIB1, TRIM13, TRIM26, TRIM28, TRIM38, TRIM52, TRMT10C, TRMT5,
TRMU, TSC22D1, TSC22D3, TSLIG2, TSPAN17, TSPAN31, TSPOAP1, TSPYL2, TSR1, TSR2, TSSC4, TSTD1, TTC24, TTLL3, TUBA1A, TUBA1B, TUBA4A, TUBB2A, TUBB3, TUBGCP4, TUFT1, TULP2, TWNK, TXNDC12, TXNDC17,
TYRO3, TYSND1, TYW5, UBALD1, UBAP1L, UBB, UBC, UBE2A, UBE2G2, UBE2Q1, UBFD1, UBIAD1, UBL5, UBQLN4, UBXN6, UCK1, UCN, UFC1, ULBP2, ULK3, UNC119, UNC119B, UNG, UPK1A, UQCC4,
UQCC6, UQCRB, UQCRC1, UQCRH, UROD, USP25, UTP3, VAMP1, VARS2, VASH1, VASN, VDAC2, VGF, VHL, VMA22, VMO1, VPS11, WBP1, WDR46, WDR74, WDR90, XRCC3, YBX1, YIPF3, YKT6,
YOD1, YPEL5, ZBTB1, ZBTB34, ZBTB39, ZBTB48, ZC3H12A, ZCCHC3, ZDHHC24, ZFAND2A, ZFPM1, ZFTA, ZFTRAF1, ZFYVE19, ZFYVE27, ZGLP1, ZKSCAN1, ZMYND10, ZMYND15, ZNF121, ZNF155, ZNF181, ZNF2, ZNF213, ZNF222,
ZNF23, ZNF24, ZNF251, ZNF263, ZNF276, ZNF35, ZNF385A, ZNF404, ZNF416, ZNF425, ZNF446, ZNF483, ZNF517, ZNF547, ZNF550, ZNF580, ZNF595, ZNF596, ZNF622, ZNF646, ZNF684, ZNF749, ZNF761, ZNF814, ZNF92,
ZPR1

Down-regulated or lower (841):
ADAM19, DGKD, ARID1A, PIK3CB, XPO1, MINK1, ASH1L, USP32, CCDC88A, FOXN3, TRAPPC8, PDS5B, MTMR12, NPR2, TRAM2, MPG, NRIP1, OSBPL3, FRMD6, QRICH1, KIAA1549L, ANKIB1, BRF1, ESPL1, CDC73,
NOTCH1, RTF1, NFKB1, HYCC1, AREG, AEBP2, TM9SF3, TCF20, SEMA3A, KIF20B, PHIP, RICTOR, SUZ12, DDR2, SPRED1, SETX, VCAM1, BMPR1A, ADAM10, MYO1E, PHACTR1, TNRC18, RAP2B, PHACTR2, EPHA4,
RAD23B, SLC8A1, U2SURP, NEK6, SCAF8, TOX2, TLK1, CEP192, PPP6R3, CPNE8, PSPC1, RIN2, FAM171A1, NIBAN2, CSNK1G1, RAB6A, PHF20, CSNK1A1, NTN4, EHBP1, FAM168A, KIF18A, MAT2A, TRIM24, FNDC3B,
PRKACB, EYA3, BAZ1A, ATE1, TBC1D2B, PUM2, STK10, DCAF16, EXT2, WWP2, MTAP, SRBD1, MGRN1, TNNC1, CAND1, VAPB, KAT6B, CHD6, DENND3, GLI3, SASH1, FST, ADGRL2, KSR1, ATRX,
BIRC6, ESCO1, ADSS2, ANKRD1, FOXO3, RNGTT, AZIN1, ARID1B, SPTBN1, EEIG2, FKBP4, PAN3, ADAMTS16, ARID4B, PPP4R2, SLC38A1, ADNP, RSF1, SCAMP1, CDH2, KIAA1671, PLCB1, EML4, INSYN2B, ZNF609,
CXCL8, GPATCH2, ATP11A, HNRNPDL, DIAPH2, ANKRD28, XPO6, EXT1, IGSF10, MED13, SMURF2, EPG5, ILF3, INCENP, ADAMTS12, LASP1, ANKS1A, ADAM12, SYNPO, PHLPP1, CARD10, NDC1, SH3RF1, EYA4, WNT5B,
TAOK1, SPECC1L, CCDC88C, MYBBP1A, GNAQ, NDE1, UBE3A, CRIM1, MAST2, METTL16, MAP4K3, ATF7, EPHA2, RSBN1L, NDC80, DYRK1A, FRYL, LDLRAD3, COL1A1, RBM15, TRERF1, AHDC1, GPR39, CREBBP, KIRREL1,
AGAP1, TIE1, WAC, USP13, LRRFIP2, AP2B1, CSNK2A2, CENPE, HIVEP2, UBR3, CHML, KIF5B, PALS1, ZMYND8, CWC22, RBL1, IPO7, DOCK5, CTDSPL2, SH3PXD2A, NSD1, GSE1, NUP98, REV3L, ADAMTS6,
ZNF282, INO80, LTN1, COL5A1, HNRNPA3, TJP1, LAMA4, MICAL2, PACSIN2, SYNGAP1, ASXL1, G2E3, TRAK1, CPLANE1, WNK1, LOXL2, SIN3A, UBE4B, TNIK, ATRN, SMIM44, RAPGEF2, PCM1, CUX1, CNKSR3,
COL27A1, PTPN1, SLC12A8, BCAR3, LAMA5, NUP35, RANBP3, RNF145, HERC4, LAMB3, LSM14A, NR3C1, TNPO3, TOPBP1, ELL2, BTBD7, RBM19, USP40, TAF4, ADD1, WDR35, MAP3K3, CEP170, ETV6, MTA1,
PLXNA1, CREB3L2, PKD1, EPHB2, RREB1, TEAD4, BDNF, SRGAP1, PRKAG2, LIMK1, DOT1L, AP2A2, CHD1, WBP1L, PPM1L, NECTIN3, ASAP1, TNRC6B, SLIT2, EHD4, CDC27, VAMP7, KDM2B, RBM25, PARP1,
BICD2, SLC7A1, SLC20A2, NOTCH2, HDAC4, FGF5, PPP1R12A, PODXL, SYNRG, CDK6, SBNO2, ZFP91, DIDO1, MGAT5, ANAPC1, DDX10, WWC1, KIF15, RRP1B, PRKCA, PPP3R1, EIF4E, NEDD4, FOXK2, DHX9,
DYNC2H1, SPOPL, IL1RAP, AAK1, MPRIP, KNSTRN, RBFOX2, UBR5, WDR7, RPRD2, MKLN1, UBE2O, UBE2H, PIEZO1, ITGA4, ZNRF3, QKI, CORO1C, PALM2AKAP2, ARHGAP24, LMTK2, RANBP6, ANKRD11, PSD3, USP7,
ATXN7L3B, RNF4, PLCE1, DIP2B, LHFPL2, EHMT1, UBR1, PLXNA4, DCAF1, RGS12, FLNB, EEA1, KIF11, SRGAP2B, UVRAG, CLSTN1, PDS5A, NRP1, FUT8, DEK, NAV1, LETM1, BICRAL, GPBP1, RASSF8,
PTGES2, ARFGEF1, RNF111, KIF21A, FAM53B, CHAF1A, BUB1B, ERBIN, CEP152, ZNF618, FBN1, TAB2, AFAP1, PLEC, MAN1A1, SLC25A12, SIK3, ACAP2, EDN1, PRRX1, DDX46, CKAP5, EPC1, ALKBH5, TRIM33,
VCL, YEATS2, SOS1, RASAL2, RGS4, SH3BP4, NR2F2, CLMP, SYNCRIP, ARID2, ASAP2, XRN2, TNS3, MGA, TCF12, ZZZ3, BMPR2, MAML2, ANKRD44, PPP3CA, PPP2R5E, CDC42BPA, HIP1, BCL2L1, ROCK2,
ARHGEF26, STK24, TTLL4, MAN2A1, SSR3, DLGAP4, NEDD4L, TENM2, DHDDS, STXBP5, KIF21B, CDC42SE2, NCOA2, SFMBT2, MBNL2, APBB2, RHBDD1, RAPGEF6, PXDN, RBMS1, DOCK10, XPR1, SMAD5, CUL2, ARHGAP26,
ARHGAP42, BMPER, AP3D1, LPIN2, SERBP1, MMS22L, NUP153, MAPKAP1, STARD13, ATP2B4, MPZ, ARHGEF28, CAPN7, LMNB1, NSD2, SPIRE1, MYEF2, SSBP3, TBL1XR1, ZNF462, SPATS2L, ATG5, CD2AP, TRPM7, TGFBR2,
ZHX3, USP6NL, HS2ST1, TMEM161B, DPYSL2, SPATA13, NTNG2, PTK2, C2CD5, TENT4A, MYO1B, KAT6A, QSER1, AIDA, WDR4, TBX18, AGRN, RALGAPA2, LPP, TOP2A, NXN, PTPN9, SPRED2, CLTC, PLXNA2,
TEAD1, PHF2, KIF1B, ARHGAP29, ITGA6, VANGL1, DLC1, MBNL1, SEC14L1, ABI2, RFX7, EP300, BDP1, SMARCA2, NRF1, DNMBP, TP63, USP9X, CHST11, TMEM131L, SLMAP, MIDEAS, MARCHF6, NPLOC4, PTPRG,
IRAK1, BPTF, FOXP1, ARSJ, FER, MBD5, NOL11, USP24, TACC2, SIPA1L1, RIN3, XPO4, CCDC50, TBC1D16, RALGAPA1, COL4A1, TRRAP, ZNF148, HDAC7, ZWILCH, SEPTIN9, CCNF, IRS1, ALDH1A3, MFHAS1,
BRAF, ITGA2, GRB10, FMN1, CDYL, PRAG1, CUL1, AGL, RUNX2, MSL2, LDLR, SLC19A1, ASCC3, CLASP1, DCAF6, MEAK7, GSK3B, PLEKHA2, LRP8, ANO6, ZCCHC14, HIVEP3, SPNS1, WDFY2, EXOC6B,
DNAJC3, ZEB1, LRIF1, PUM1, IGF1R, RASA3, MON2, PACS1, ZBTB38, ROBO1, CCDC6, ST3GAL1, BBX, GALNT2, SLC20A1, ADGRG6, FOSL2, NFYA, LARP4B, MYO9B, PCNX1, MICAL3, SAMD4A, PRRC2C, RAPH1,
ALCAM, DZIP3, ARHGAP35, ACTN4, MARK2, LMBR1, NACC2, ZFHX3, PKN2, PTPRK, USP12, GALNT10, FMNL2, ALMS1, KPNA3, TPX2, SRSF3, FLNC, VPS13B, EXTL3, TJP2, AFDN, RFLNA, GATAD2A, TEX2,
PRRC2B, ATP2B1, SRGAP2, TLK2, DNAJC11, TSPAN5, HSPA5, EPHB4, TTLL11, ARIH1, AHCTF1, NAV3, TMEM164, FXR1, ARHGAP21, PLAU, KIF2A, PREX1, FIGN, BCR, NUP155, SETD2, KIF23, BRCA1, DCBLD2,
JAG1, STRN3, USP25, PIK3R1, RRBP1, TANC2, OSBPL8, SMG6, XRCC5, RFWD3, NPAS2, INTS3, NIPBL, EGFR, DROSHA, MAPRE1, COL4A2, IQSEC1, NAV2, KCNAB2, MLLT10, ARHGAP11A, EPC2, PAG1, PRPF6,
XXYLT1, TRIM44, ZMIZ1, SMCHD1, SMURF1, MLLT1, CSNK1G3, DPY19L1, PLOD2, CDK14, STAMBPL1, PPARD, PPP4R1, COL6A3, SIK2, ANKRD33B, KANSL1, NAA15, NAT10, LRCH1, COL4A6, CTCF, CCDC9B, NR2C2, PMEPA1,
SLTM, CTIF, SH3RF3, CHSY3, MTDH, B4GALT5, GALNT15, MTCL1, FNBP1L, LCLAT1, WDR43, MRTFA, KIF13A, NAA25, ARHGEF7, NCOA3, NFATC3, DLG1, AMOTL2, CAB39, CNOT1, MYH9, ARHGEF18, MYO10, UGCG,
E2F3, MARCHF8, CAMSAP1, NDST1, ZFX, ELOVL6, TBC1D14, IREB2, PAFAH1B1, SHLD2, NSD3, PPFIA1, STRN, INPP5F, PDCD10, ARFGEF2, SORCS3, WWP1, ROCK1, SH2B3, SND1, BTRC, LTBP3, KCNQ5, ARMC8,
VAV2, GTF3C1, AGO2, TRIP12, CHD9, SSH1, ZSWIM6, RALGAPB, HIRA, SMC3, G3BP1, ZFHX4, UBE2K, COPA, ELFN2, ABCC1, RABEP1, DOCK4, TIAM1, AXL, JMJD1C, RALGPS2, SRC, AURKA, MBOAT2,
ZEB2, TAOK3, TRAF3, ABL1, PRKCE, LARP4, KDM6A, UBE2R2, LIN54, XPOT, RAB3GAP2, PDE1C, SP3, PARD3, ENOX2, MARK3, ERC1, CHSY1, GAPVD1, ARHGAP39, ARHGAP12, ASPM, TCF7L2, SYNJ2, BMP2K,
AJUBA, PDE4DIP, WDFY1, CLOCK, SRPK2, CYB5B, ARHGAP18, EZR, PTPRF, FAM13B, FOXJ3, GOLGA4, SLC23A1, FBXW11, SAFB, UACA, SMAD3, PEAK1, SAP130, P3H2, RPTOR, ZNF33A, AOX1, GATAD2B, RAI14,
WDR44, SETD5, CEP350, AMBRA1, ARHGEF11, HJURP, EIF4G3, ATP11B, GRPR, POU2F1, NUMA1, ITCH, UTP20, CDK17, TIMP3, CNOT6L, PDE7A, SFRP1, STAG2, GNPTAB, BCL9L, BTAF1, SPTLC2, SIPA1L3, SEMA7A,
CBX6, TOP1, HAUS6, FAM193A, GLIS3, MITF, FYN, ABL2, MARCHF4, MYCT1, KMT2C, SERPINE1, DENND5A, ANLN, SF3B3, DGCR2

Gene list: GSE206226 2 V 1 CISPLATIN HUMAN
Study: GSE206226
